Organism: Homo sapiens
Source: Harmonizome dataset LINCS L1000 CMAP CRISPR Knockout Consensus Signatures
Set type: gene perturbation
Association: gene-gene associations by differential expression of gene A following perturbation of gene B
Measurement: gene expression by L1000 assay

Increased expression (250):
IFI27, PROM1, APOD, MAP7, SLC39A8, C3, CCL19, SPARCL1, GNAI1, CHN2, CP, KYNU, SSBP2, JPT2, C1S, HS2ST1, SELENOP, TSPAN13, GAPDH, LTF, TGFBI, SERPINF1, ADH1B, PLPP1, TPPP3,
MCOLN1, MGP, DNAJC12, FGF13, ANOS1, CXCL13, SDC2, COL15A1, IFI44L, SCGB1A1, EPCAM, TFPI, SPRY1, PLA2G2A, A2M, STOM, ALDH1A1, SAT1, CH25H, KRT19, FUCA1, IRF8, CXCL14, FABP4, IL13RA2,
SERPINB9, NUDT9, TXN, FZD6, SELL, TSPAN7, ELOVL5, HOPX, TCIM, CTSC, ANGPT1, LPXN, TCTA, ALDH1A3, MTUS1, ADGRF5, IL6, EGR1, RTN1, PDLIM3, CCL14, RHOBTB3, SMPDL3A, WWOX, CCNA2,
ARHGDIB, ZDHHC6, CXCL9, AQP1, ISG20, STK17A, RAD23B, RAPGEF5, SPINK2, RHOH, CYP1A1, DUSP10, MAOA, ACKR1, CMAHP, CXCL10, SERPINA3, EGLN3, LY86, TSPAN1, CXADR, TMEM176B, LMO2, SPRED2, DRC9,
VLDLR, ERGIC2, P2RX5, CD36, ABCA8, ITM2A, FABP5, CXCL1, CCL8, ITIH5, SASH1, MGLL, UPK1B, DCLK1, IGF1, HEY1, CST6, TGM2, C7, IFI44, PIP, EXPH5, S100P, HSD17B6, PON3,
FNBP1, COL21A1, PIGP, HBB, TM2D1, ASF1A, PRKD3, THBD, LGALS13, CD34, PRDX4, BBOF1, NXT2, GNAS, CHN1, ACTA2, AKR1C2, TUBB2A, PSMB9, H1-2, CLN5, RET, SELENOF, EIF4G1, ST6GAL1,
CSTA, RFTN1, RNFT1, CTSH, MED21, SORD, LAMP3, CD93, GPR37, DAAM1, RGS16, SERPING1, MCAM, CETN2, AOX1, CD59, LANCL1, ABCG1, LMO3, ACTG2, TMEM230, KLF6, HLA-DRA, MT1M, WASL,
MX1, COL4A2, CD53, CXCR4, TSC22D1, CYP2B6, IKZF1, SINHCAF, GLRX, S100B, SPAG6, EFHD1, TXNIP, COMMD10, CHI3L2, CYP26B1, CD99, MMP7, LYVE1, SCAMP1, COPS7A, EHF, APOLD1, EGR2, GABRP,
NCK1, CDH3, C1R, C1QA, CR2, REEP1, STK38L, GCH1, DCK, AMACR, INSM1, ORMDL2, LAMC2, RHOA, SRPX, ARL6IP5, YIPF6, C1QTNF3, PCSK6, BCHE, RBMS1, BAG2, SLC35A5, KLF4, GPM6B,
SMYD2, CHRDL1, NOP10, DHRS7, ELL2, AKAP12, ARHGAP29, NR2F2, SERPINA5, ARPC5, WFDC2, TMEM100, MARCHF3, TSPAN6, NFIB, HCP5, GIMAP6, ATG5, DES, AP2B1, CD83, HMBOX1, FRS2, SPTBN1, SLC15A2

Decreased expression (249):
RRS1, STC2, PAK1, SPINK1, TNNT1, FST, LYPD1, SIRT3, CHAC1, TXLNA, HTRA1, MDK, P3H2, LTBP2, PFKL, AUTS2, PRKCA, EIF5A, PDZK1IP1, TSPO, ZNF91, CHI3L1, CBS, PKM, ACAT2,
ATP8B1, FIS1, PHLDA1, MYBL1, CLNS1A, DHRS2, VNN1, TGFB1, NTS, NBEAL2, JCHAIN, SULT1C2, ADD3, TECR, AMPD2, BMP2, LRRC15, MGAM, DACH1, IL7R, PLBD1, SULF1, GOLGA8A, GMPR, CALB1,
FOLR1, TNIK, NOTCH1, PLEKHM1, HNRNPH1, ZNF721, SPRR3, HMGCS2, ATP5F1D, ZNF160, ABCC5, CYBA, KLK11, RAB11FIP1, ESR1, PDGFRA, SST, SLC6A8, DUOX2, PTPRE, HAS2, RGS4, MGAT4B, CTSZ, MINK1,
FBP1, NCOA2, TPM2, CA12, XPNPEP1, MPRIP, TCIRG1, KLHL21, SLC7A8, SGSM2, SH3BGRL3, TPSAB1, ANKRD11, ANO3, SMARCD3, PRDX2, XIC, PENK, PITX2, SRC, PRKCI, DGAT1, PPP2R3A, NAV2, ASNS,
ACADVL, PITX3, PRPF8, SCRIB, SLC37A4, BCR, PNMA2, CHD7, LRP8, PITX1, CLC, SPATA20, EIF1AY, CCNF, HAUS2, COL9A2, ID1, MNDA, TFF2, LRRC17, DGKZ, FGFR3, NACC2, MMP12, BASP1,
ZBTB7A, PTP4A2, NRGN, IFITM2, RNF128, CRP, GSTM3, PLAUR, PHGDH, KLK12, PRRC2A, C2CD2, NELL2, IRX5, PUF60, PF4, CPSF1, CBX7, CSF3R, TALDO1, EFNB3, CLIC3, PPFIBP2, MCM7, ALG8,
NADSYN1, KLK10, GLOD4, PRKCSH, ATG2A, NANOG, PRKDC, RPS6KA2, BTF3P11, MAN2C1, AOC1, HEPH, GARS1, HSF1, MAMLD1, PRR11, CYBB, PPP1R3C, PI3, RASSF7, AKAP8, PIK3CB, GCN1, DIRAS3, FGG,
GSTA1, MAPKBP1, TBL1X, PIK3CD, ERBB4, IFRD1, RAP2B, ADAM12, GLDC, VPS37B, CRCT1, TIMM22, CRK, AAMDC, PMM2, ANXA6, WDR6, ELANE, PPDPF, CLEC11A, PDE4A, DVL3, PTP4A3, PITPNA, MAST3,
HERC1, LMNB2, EPS8L1, SUPT5H, RAP2A, GPX4, PLXNB1, NDUFS7, GTF2IRD1, HNRNPM, PACSIN3, MYBL2, WNT5A, PSMD2, CARD10, AZU1, HAL, RASA4, MFAP3L, NOD2, FBXW12, GABBR1, EEF1A2, RIPK4, TRIM28,
MSANTD2, KMT2B, H1-0, CX3CR1, DACT1, DENND5A, UPP1, PFKM, AURKB, FZD2, HMGA1, LTBP4, NR2F6, COPG1, EFHD2, FKBP11, PCNT, CORO1C, OLFM4, IL17RA, ABCC4, SH3TC1, FAM86B1, ALDOA

Gene list: ITGA6
integrin, alpha 6. The ITGA6 protein product is the integrin alpha chain alpha 6. Integrins are integral cell-surface proteins composed of an alpha chain and a beta chain. A given chain may combine with multiple partners resulting in different integrins. For example, alpha 6 may combine with beta 4 in the integrin referred to as TSP180, or with beta 1 in the integrin VLA-6. Integrins are known to participate in cell adhesion as well as cell-surface mediated signalling. Two transcript variants encoding different isoforms have been found for this gene. [provided by RefSeq, Jul 2008] (NCBI Entrez Gene Database, 3655)
Link: https://ncbi.nlm.nih.gov/gene/3655
